Organism: Homo sapiens
Source: Harmonizome dataset LINCS L1000 CMAP CRISPR Knockout Consensus Signatures
Set type: gene perturbation
Association: gene-gene associations by differential expression of gene A following perturbation of gene B
Measurement: gene expression by L1000 assay

Increased expression (250):
GAPDH, GNAS, CLU, CP, POLG2, GLUL, EIF2S3, NRN1, FABP7, C3, CASP2, LTF, HP, RBM34, CNOT4, ZDHHC6, TUBB2A, ACTB, HILPDA, CHEK2, IGFBP5, SELENOP, SCD, MSX1, SLC1A3,
CHI3L2, KRT13, F3, IGFBP2, BEX1, SLC16A1, MGP, AK4, SLPI, CTSB, ID2, HACD1, PLCB1, CSRP3, SCRG1, FHL1, FOXG1, HNRNPL, ITM2A, TSPO, CRLF1, CD9, GPI, ARL6IP5, RPL14,
HSP90AA1, MAT2B, MET, FGG, CNR1, AGT, ATP5F1C, EIF5B, RHOA, CARMIL1, GPM6A, NPM1, EIF3H, SERPING1, PDE8B, CDK2AP1, ITIH2, NDUFV2, SOX9, NHERF1, TSPAN7, RPS4Y1, KRT19, TAF9B, AKAP12,
SPTSSA, GRIA2, EIF4G1, GGPS1, PARP4, DEPP1, GFAP, SH3GL3, PSMA6, PFN2, SPRR3, UGP2, ENO2, NRCAM, HK2, NSA2, TSPAN6, MDH1, ABHD17B, FLOT1, GAP43, KRT18, PTN, ELOVL2, RIDA,
LGALS3, PADI2, REEP5, PDIA3, FGA, ARPC5, TBL1X, FOXC1, RPL35, PABPC3, PIK3R1, RPS6KA3, TRMT2B, GABRP, HIRA, RBBP4, EIF1AY, NONO, CERT1, PODXL, AKR1C3, TMOD1, OSTF1, CUL1, TCAF1,
TM9SF4, SCARA3, PITPNB, SLC25A3, ABI2, CCT5, SSR3, ERCC4, PSMD10, RPL35A, CCNI, YME1L1, OLFM1, PSMA1, PCBP2, GYS1, FKBP5, SRSF1, PCLAF, CARHSP1, DRC9, ADIPOR2, GBP2, MAP1A, VSIG4,
FXYD1, AKR1B10, AHSG, CHMP2B, GSR, NECTIN3, ORM1, ATP2B4, C1S, NUDT11, PLPP3, PIAS2, RPL29, TARBP1, TCTN2, A2M, MYBPC1, CCNA2, GSTO1, PIAS1, YIPF5, LMO3, RNF130, CEP55, SEPTIN9,
MYT1L, EIF3E, TBC1D1, CUTC, CBX6, APOC3, CAMK2N1, PGAM1, PDE3B, MRPS18B, GRB14, CYC1, IDH3A, TENM1, EEF1B2, FAM3C, CDO1, NKX3-1, NDRG2, ZNF277, H1-2, CYFIP1, MUC5B, PAK1, SIRT3,
APOA2, RSL1D1, PKM, AP3S1, PAX6, CYREN, CES1, S100A10, WIF1, SELENOT, KDM5A, RALB, SLN, LSM1, HACD3, FZD7, PADI3, HMGB1, GRB2, ZBTB18, SLC2A3, PASK, DKK1, MAX, GDI2,
ERH, GANAB, CA9, ACTC1, COMMD10, SERPINC1, HAMP, TSPAN31, DDR2, CPD, ADA, LMBRD1, EFHD1, SLC6A6, KCNN4, ESD, DLEU1, RPS6KB1, SRSF5, PIP5K1A, TXNIP, ANP32A, EIF4A2, QRSL1, DHTKD1

Decreased expression (247):
GREM1, LSM5, THBS1, AKR7A2, TSPYL5, CXCL14, SPON2, LXN, HOPX, SCUBE2, ISG15, CD40, SCG5, DEGS1, CD36, MX1, MLPH, PLXNC1, KLF10, NVL, FABP4, ADGRF5, IFI27, TYRP1, AZGP1,
SCGB1D2, ZBTB20, ARHGAP29, SCGB2A2, MGLL, DCN, GNG11, HEPH, DDX60, PDGFRA, PLEKHA5, DSG1, FGFR1, LORICRIN, DYNLL1, TUFT1, STK10, COL10A1, RNASE1, STUB1, PDZK1IP1, PRSS3, ARID4A, GALC, SLC39A8,
ARMCX1, IL7R, COL16A1, AHR, JCHAIN, DNMT3A, GDF15, GAS6, CTSK, LY75, CLGN, SPAG16, CYP4B1, SIK1, ADIRF, CALML3, ATF3, QPCT, XIC, SPINT1, DSC1, PYCARD, NEFH, SNAI2, KRT2,
MAP7, CALML5, RND3, ARHGEF12, CEP15, SDC1, KLK5, GULP1, KAT2B, SCGB2A1, MIR22HG, TOX3, PLAT, LOXL2, HERC6, KLF11, MDK, SRGN, FSCN1, G0S2, PDZD8, NSG1, TFF1, CDH11, IGFBP4,
SFRP4, IRF7, CRISP3, COL6A2, GRAMD1C, CXCL12, CTSD, NDN, BICC1, UROD, PTPRN2, ADO, NR4A2, TFF3, TBC1D9, DNAJC12, HLA-DPA1, LCE2B, RPS6KA2, HTATIP2, DOCK9, NXN, CXCL8, ADGRG6, AKR7A3,
BASP1, FILIP1L, ICAM2, ANO10, RNF144A, SUCO, ETS2, COL9A2, ELK3, AMH, SLC4A4, TCIM, CILP, VAMP8, LAMP5, MAP4K3, SLC43A3, GLOD4, LPAR1, COL3A1, RAPGEF5, SGK1, NBL1, SPAG1, TTC39A,
CLEC11A, PPIF, PELI1, EDNRA, ZNF432, MX2, SELENBP1, IER5, MAF, NR4A1, CST6, ATG3, SPINT2, XPNPEP1, CRISPLD2, THBD, HSPA2, PXDC1, HLA-DRB1, GNG12, CLC, HPGD, CLIC5, CHFR, GLS,
MARCKS, KLK8, PCSK1N, PTPN13, LCN2, TGFBR3, TOB1, TAX1BP3, ZNF593, PTGER2, PDZRN3, EGR3, ABCA12, PGLS, ROBO1, PTGER3, FMO1, EMILIN1, NOTCH2NLA, OAT, PLXNA1, FGL2, CLIP2, KRT1, COX7A1,
EPB41L3, PHLDA2, DPEP1, SPINK1, NAV2, CCN2, PDLIM5, ABCC5, LST1, NINL, RTN1, TMEM45A, SEMA5A, CST1, LIMCH1, NID2, KLK7, PLEKHM1, ISLR, CTNND1, PDLIM2, VPS13C, AGTR1, RFTN1, STAG2,
F2RL1, CDC42EP3, IFRD1, MFAP2, ANGPTL2, MOK, CHAC1, DNAJB14, CAPN2, OLFM4, ARHGAP6, TNFRSF25, MMP1, TPPP3, VCAN, CCL19, C3orf52, OGFRL1, PIP, ACSL1, PDLIM4, ACP5

Set: RIT2
Ras-like without CAAX 2. RIN belongs to the RAS (HRAS; MIM 190020) superfamily of small GTPases (Shao et al., 1999 [PubMed 10545207]).[supplied by OMIM, Mar 2008] (NCBI Entrez Gene Database, 6014)
Link: https://ncbi.nlm.nih.gov/gene/6014
